Organism: Homo sapiens
Source: Harmonizome dataset Carcinogenome Chemical Perturbation Carcinogenicity Signatures
Set type: small molecule perturbation
Association: gene-small molecule perturbation associations by differential expression of gene following small molecule perturbation
Measurement: gene expression by L1000 assay

Increased expression (45):
STK10, ABCC5, MLLT11, NOTCH1, MAP7, HERC6, SLC75A1, NUDT9, CXCL2, PRKCH, P4HTM, EPHB2, VAV3, GNAI1, GPER1, MEST, ZNF589, JADE2, NOSIP, ABHD6, MRPL12, GRB10, DNASE1L3, IL22RA1, PCDH12,
CYB561, CEBPZ, DSN1, OAS3, FOSL1, CYP2A7, SNCA, IFI44L, IKBKE, CYP2J2, BIRC2, SPINK2, RAB21, TMEM74B, EDN1, HIBCH, SLC13A4, SNX7, PPM1F, ADGRG1

Decreased expression (28):
CDC20, CCNB2, ST6GALNAC2, CHMP4B, YTHDF1, FBXL12, IFRD2, PKIG, NR2F6, HMG20B, DHRS7, WASHC4, OXA1L, MAPK13, APOA2, VPREB1, MAP4K4, CPM, SYNE3, GDAP2, MEIS2, EIF5AL1, STX5, TMPRSS3, GMPR,
RBM38, MSH6, PSMC3

Gene list: CRCGN011_HEPG2_24H:O09
oxytetracycline.hcl 10.0 um perturbation at 24 h in HEPG2 (Carcinogenome)
